# Uninfected Porcine Rotavirus Porv GSE156219 1

Organism: Homo sapiens
Source: Enrichr library RNAseq Automatic GEO Signatures Human
Set type: genes differentially expressed between conditions of a GEO RNA-seq study

Up-regulated or higher (250):
BP-21264C1.1, NOPCHAP1, ZNF260, NUPR1, POLH, NFAT5, PPM1D, ADAM19, PTP4A1, TNC, GEM, GDF11, VCAN, TRIAP1, AEN, PLEKHG1, DOC2B, KITLG, CHKA, FDXR, ACTA2, CYFIP2, ADAMTS1, TP53INP1, TSPAN11,
NAB2, MAP9, RFX7, FAM89B, FRYL, ID3, MAP4K4, RP11-219A15.1, FAS, SRGAP3, MEX3D, YAP1, ISCU, BRI3, DST, RARRES2P4, NID1, FBXO22, MARCHF2, BLOC1S2, SOBP, NHSL2, AGRN, ANKRD26, H2AC6,
NECTIN4, PARP6, INHBB, VPS13C, INKA2, DNAJC13, VANGL2, ZNF268, FOXO6, CYP46A1, ZNF219, TNFRSF10D, FPGT-TNNI3K, SMG1P5, BAX, DRAM1, ASTN2, KPNA1, CEL, HSPA4L, AKAP9, RBAK, CEBPB, RO60, RBM14-RBM4,
SQSTM1, IDI1, KLHDC7A, EPS8L2, ANK1, FLRT2, MT-ND6, FBN2, COL14A1, RALGAPB, SAMD11, ZNF467, GOLGA4, TEAD2, UBR3, VPS13A, AC096949.1, FOXN3, RP11-298I3.5, TOGARAM1, NEXN, JCAD, ID4, EPHB3, JMJD1C,
SCD, MARCKS, RP11-134F2.8, KMT2C, MAP3K2, GOLGB1, JAG1, FRMPD2, RESF1, UBTD1, PSMD11, TMT1A, SLC30A7, C11orf96, UNC5B, HMGA2, EEA1, MT-ND5, RBM14, MAP1A, EDA2R, MAPK4, IGFBP5, PPIG, LRRTM2,
MT-ND2, MAFB, PGAP1, LRP1, ACAP2, SYTL2, TMEM132A, PIDD1, ANXA1, GAS1, MEX3B, MIMS2, ADNP, CYTH2, TIGAR, ZNF704, CEP162, LYST, SPATA18, PHPT1, IKBIP, USP34, GDF15, FBXW7, BCL2,
ONECUT3, RHOB, MT-CO2, LGR4, TTC14, KANK3, GRHL3, CBLB, IRS2, SESN1, DDB2, PPP1R9A, SMC6, ACTG1P1, ZNF841, TM7SF3, TMEFF1, JUND, ADAMTS7, FAM171A2, ITGAV, EPHA2, ATRX, TFRC, EMP1,
H1-10, CCAR1, CHST2, CTPS2, FBXO6, SLC2A8, SYNE2, GXYLT1, UBALD2, UTP15, NIPBL, MIDN, ID1, DSC3, CELP, ZNF195, LRATD2, LIFR, AD000671.6, MMP2, BTG2, RRM2B, INPP5D, NDUFAF8, RP11-611O2.3,
HMOX1, SESN2, PPP1R14C, NOTCH1, ZNF750, FAT4, TTC3, PHLDA3, MT-ND4, FAM13C, VPS13B, TNFRSF10B, FAT1, STK17A, SLC38A2, CEP85L, SLC22A17, CDKN1A, GCC2, GADD45B, SESN3, PLXNA2, F11R, USP9X, TLE2,
MDM2, ZNF79, LRRC17, SEPTIN11, ACTR1A, TLE5, NEK8, MAP2, ZMAT3, ABCA1, ASCC3, NEU1, ZNF441, FZD4, PTCHD4, BBC3, MAP1B, MT-CO1, TP53I3, RFX3, PLTP, BLTP1, FOXD1, XPC, SOX4

Down-regulated or lower (250):
ADAP1, ADCY9, ADGRE5, AHRR, AL049829.1, ALDOA, ALPG, AMBN, AMDHD1, ANKRD33B, ANXA3, APEX2, APOBEC3B, ARHGAP19-SLIT1, ARHGAP28, ARHGEF16, ARRDC4, ARSJ, ATL2, ATXN1, B2M, BDKRB2, BMERB1, BSPRY, C3orf80,
CA8, CABLES1, CACNA1H, CAVIN3, CBX8, CBY2, CCBE1, CCN3, CD44, CDC25B, CDC6, CDCA3, CDCA5, CDCA7L, CDON, CDX2, CGNL1, CHAF1A, CHCHD4, CLDND1, CNN2, CPE, CPOX, CREB3L2, CSRP2,
CTNNA1, CYP1A1, CYP1B1, DDI2, DERL3, DHFR, DHRS3, DIAPH1, DNAJC22, DTL, E2F2, E2F8, EHD4, EIF4A2, ELF3, ELF4, EME1, EPB41L1, ERLIN1, EXO1, EXOC2, EXOSC2, FADS3, FANCA, FANCI,
FCMR, FOXM1, FTH1, FXYD5, GABARAPL1, GPR157, GPRC5A, GRHL1, HAUS8, HEYL, HOXA3, HSP90AB1, IER3, IRF1, ITM2C, ITPR1, JAM3, KANSL3, KIT, KLF9, KRI1, KRT17, KSR2, LEF1, LHX4,
LIMD1, LLNLF-173C4.2, LRP11, LRP5, MAF, MAOB, MAP3K8, MAPKBP1, MCFD2, MEF2B, MEGF6, METTL3, MID1IP1, MMP12, MN1, MSANTD3-TMEFF1, MTSS1, MYADM, MYO10, MYOF, NDRG1, NEIL1, NEK2, NFKBIZ, NPHP3-ACAD11,
OAS3, OTULINL, P2RX1, P4HA1, PAM, PAMR1, PCDHGC4, PDE4A, PERP, PFKFB3, PKIA, PLD4, PLP2, POU2AF3, PPP1R15A, PRDM8, PRMT2IP, PRPS1, PRSS23, PRTFDC1, PSMB9, PTCH1, PTGR3, PTPRN2, PYGL,
QPCT, RAB38, RAB9A, RACGAP1, RAD51, RAPGEF5, RASA3, RBBP7, RDH10, RGS16, RGS6, RIDA, RMND1, RNPS1, RP11-108O10.8, RP11-1212A22.1, RP11-1275J23.3, RP11-213G2.1, RP11-345J4.5, RP11-834C11.7, RP3-486I3.4, RP5-1061H20.3, RPL12P14, RPL7L1, RPRM,
RPS10-NUDT3, RRM2, RUMY1, RUNX1, RUNX1T1, S100A1, SAT1, SCARA5, SCIN, SCUBE1, SDK1, SDK2, SECTM1, SERPINB1, SFMBT2, SGCE, SGK1, SHISA2, SLC16A3, SLC1A1, SLC1A5, SLC20A1, SLC23A2, SLC29A2, SLC2A3,
SLC6A6, SLC8A1, SLC9A3, SMIM11B, SMS, SMTNL2, SNX9, SORL1, SPC24, SPRY1, STMND1, SUSD1, TAP2, TAPBP, TFAP2A, TGFBI, TGM2, THSD1, TIMM8A, TIPARP, TJP2, TK1, TMEM131L, TNNT3, TPRA1,
TPX2, TRAF3IP2, TRAM2, TRIM29, TRIO, TRIP13, TSHZ1, TSPYL2, TTLL9, TXNIP, TXNRD1, UBE2C, UBE2T, UBOX5, UHRF1, UNC119B, UNC5A, UNC5C, UNG, VIPR1, VTI1B, ZFYVE28, ZNF177, ZNF395, ZNF536

Study: GSE156219
